# PEN-20

Organism: Homo sapiens
Source: Enrichr library LINCS L1000 Chem Pert Consensus Sigs
Set type: genes differentially expressed after treatment with a drug or compound
Resource: https://maayanlab.cloud/sigcom-lincs/#/Download

Up-regulated or higher (246):
ABHD6, ADAM8, ADK, AHCYL1, AKAP7, ALAS2, ALDH2, ANKRD46, ANXA1, APEX1, APMAP, APOA2, APOBEC3B, APOC1, ARHGDIB, ARHGEF40, ARL6IP1, ARMCX6, ARNT2, ATF3, ATP5F1C, ATP6V1B2, ATP6V1C1, BEX4, BHLHE41,
CA2, CADM1, CALML5, CCDC28A, CCN3, CCNC, CD3E, CD93, CDC42EP4, CDR2L, CEBPB, CEP57, CEP70, CFI, CHEK1, CHI3L1, CHI3L2, CHPT1, CKB, CLDN8, CLEC5A, CLU, CNOT7, COQ8A, CPM,
CPVL, CRABP1, CRIP2, CRK, CRTAM, CRYAB, CST6, CXCL5, CYP4B1, DAD1, DAPK1, DCT, DCTN6, DDOST, DDX3Y, DDX50, DEPP1, DHDDS, DLD, DMXL2, DNAJA3, DNMT3A, DNMT3B, ECHDC3, EFNA4,
EIF1AY, EIF3H, ENO1, ENO3, EPB41L4B, EPHX1, ERAP1, FABP7, FBP1, FCGBP, FGFR3, FKBP11, FN1, FNBP1, GABRP, GANAB, GGH, GGT1, GLA, GLDC, GNG11, GPM6B, GPR65, GSPT2, GTPBP8,
HAT1, HELLS, HEY1, HLF, HNMT, ID1, ID4, IGFBP4, IKBKE, IL2RB, IL32, IMPA2, ITGB1BP1, ITM2A, ITPKB, JAG1, JCHAIN, KCNJ15, KDM5D, KIF14, KIF1B, KLF9, KLHL21, KMO, KYNU,
LAPTM4B, LEFTY1, LGALS2, LPL, LRIG1, LRRC17, LSP1, LTF, LY6D, LY75, MAGEA3, MAGEA4, MAGEA6, MAGED1, MAL, MARCKSL1, MCAM, MCCC1, MMD, MMP13, MMP19, MREG, MRPL13, MRPS16, MSH2,
MT1HL1, MTUS1, MYBPC1, NANOG, NCOA4, NDRG2, NEMP1, NES, NEUROD1, NFIB, NHERF1, NMB, NMI, NPR3, NTRK2, NUP85, OBSL1, OLFML2A, PALMD, PARP2, PDZK1, PFKL, PFN2, PGD, PLA2G4A,
PLIN2, PLP1, PNMA8A, PPM1H, PPOX, PPP1R13B, PRKCH, PRPF4, PSAP, PSIP1, PUF60, RAD54B, RASA1, RBM47, RBPMS, RELB, RFC3, RFTN1, RGCC, RIDA, RIN2, RMND5A, RPS4Y1, RPS6KA5, RUNX3,
RXRA, SALL2, SCARF1, SDCBP, SEC24C, SEPHS1, SERPINA1, SLC16A6, SLC22A4, SLC24A3, SLC27A6, SLC4A1, SLC7A7, SMARCA1, SMC2, SORL1, SOX9, SPARC, SPHK1, SPP1, SREBF1, STAB1, TFEC, TFRC, TM4SF1,
TNS3, TREM1, TRIM5, TRPS1, TSC22D1, TSHR, TTC3, TYRP1, UBE2E3, UBXN7, UCHL1, UGT2B28, USP9Y, VAV3, VTCN1, YME1L1, ZBTB18, ZNF185, ZNF189, ZNF22, ZNF395

Down-regulated or lower (248):
ABAT ABHD2 ADCY9 ADGRG2 AGR2 AHNAK2 AIM2 AKAP12 AKAP8L AKR1C1 AKR1C2 ANGPT1 APBB2 ARL4A ASS1 ATP10B AUTS2 AZGP1 BCAS1 BIK BPIFA1 C2CD2 CASP10 CASP2 CDCP1
CDH2 CDR2 CEACAM5 CEACAM6 CEMIP CH25H CHAC1 CHN1 CHRDL1 CHST15 CLGN CLTB COBL COG7 COL15A1 CRYM CST1 CST3 CST4 CSTA CTSE CXCL14 DACH1 DCN DDX39A
DEGS1 DKK1 DKK3 DMBT1 DNAJC6 DPYSL2 DSP DST EDN1 EDNRA EFNB2 EIF5 ELAVL4 ELK3 ELOB ENOPH1 ENPP2 ENTPD3 ERP29 ESR1 ETV5 F3 FA2H FAM3C FBXW7
FGF13 FKBP1B FLRT3 FUT8 FXYD3 G3BP1 GAD1 GAS6 GCNT3 GNAI1 GNG10 GNG7 GOLPH3 GPC3 GREM1 HERC5 HIGD1A HLA-DQA1 HNRNPH1 HNRNPL HOXC6 HP HSPA12A HSPB8 IFRD2
IGFBP5 IMPDH1 INA INPP4B IRS1 ISG20 ITGA4 ITPR3 KHDRBS3 KIF1A KRT6A KRT7 L1CAM LAMA2 LAMA3 LAMC2 LCN2 LSM7 LTBP2 LYPD1 MAMLD1 MAP2K2 MAST4 MEF2C MFAP5
MSLN MSRB1 MUC5B MX2 MXRA5 MYH11 MYLK NAA10 NAV3 NCAM1 NDNF NEFH NEFM NELL1 NKX3-1 NNMT NPTX2 NPY NR1D2 NR2F2 NR3C1 OAS3 OLFM1 OLFML3 OSBPL10
PA2G4 PBX3 PCDH9 PENK PFDN4 PGLS PIN1 PIP5K1B PLAC8 PLAT PLK2 PLXNA1 POU2AF1 PPP3CA PRG2 PRKCB PTGES PTGIS PTPRU PYCARD RAB11FIP2 RAB8A RAMP1 RCAN2 REEP1
RET RGS4 RNASE3 RNASET2 RND3 RPS27L RUNX1 S100P SCNN1A SELENOP SEMA3B SEMA3C SERPINA5 SERPINB6 SERPINF1 SFN SFTPA2 SFTPC SH3GL3 SLC1A5 SLC25A24 SLC39A8 SLC44A4 SLIT2 SLIT3
SMARCB1 SMC1A SNAP25 SNRNP25 SNX10 SPTBN1 SST ST6GAL1 ST6GALNAC2 STK39 STMN2 SV2C SYBU SYT1 TAGLN TBC1D9 TCFL5 TCL1A TCN1 TFF1 TFF3 TGFA TGM2 THBS1 THOC7
TIMP3 TLE5 TMEM123 TMEM176B TMEM47 TMSB15A TNF TOX3 TPM1 TPSAB1 TRAPPC3 TRIM36 TSC22D2 TSPAN1 TSPAN8 TUBB2B UBA6 UBE2S UGCG VAMP8 VCL VDR WASF1
